BRD-K69840642_HDAC6 inhibitor ISOX_HCC15_6.0_h_10.0_um
Homo sapiens, Harmonizome dataset LINCS L1000 CMAP Signatures of Differentially Expressed Genes for Small Molecules

Set type: small molecule perturbation
Association: gene-small molecule associations by differential expression of gene following small molecule perturbation
Measurement: gene expression by L1000 assay

Increased expression (102):
REG1A SLC1A1 CHMP6 1060P11.3 MT1F IGHM SKAP2 MSMO1 DNAJC12 CALM1 IGFBP5 GPX3 ENPP1 CRYAB ARHGAP29 FADS3 TUBB2A CD200 IGL DHCR7 CYP51A1 CYB5A FAM117A CPB1 CCNG2
DHRS2 PRSS3 ACTA1 AKAP12 CEMIP WIPI1 SERPINA5 CXCL2 CDKN1A TIMP3 PGGHG DLK1 FKBP14 XYLT1 HLA-DQA1 FHL1 HMGCS1 TNNT1 MT1G ANGPTL4 KCTD5 GNG11 ADAMTS1 SPINK1 IDI1
DHCR24 PRSS2 QSOX1 OPTN MEF2C SMAD7 FN1 C1QTNF3 PBXIP1 HBD CD24 PXDN CEACAM1 CLU AGT PEG10 ITIH5 MLF1 CNN3 EPAS1 MT1X TSPAN7 HPCAL1 CA1 COQ8A
RTN2 MB LPIN1 HLA-DQB1 STK17A PCK1 FDFT1 PIK3CA IFI6 MAOB MT1E CRABP2 INSIG1 CXCL5 SERPINE2 GRB7 MAF ITM2A CORO1A NOSIP SLC38A1 PLA2G15 SDC2 TSPAN13 RAP1GAP
REG1B MT1HL1

Decreased expression (64):
COL5A2, IGF1R, FOSL1, ALDH3A1, N4BP2L2, ATF5, SLPI, TSC22D1, TMPO, DKK1, ATF1, EPCAM, RRM1, ANO1, ZSCAN31, ECPAS, KYNU, CD44, NETO2, LHX2, ALCAM, FHL2, DUSP4, KIAA0485, TFAP2A,
KEAP1, HOXA10, PIR, MECOM, CDKN1B, AUTS2, NFKBIA, NKX3-1, GABPB1, KLK11, TACSTD2, RCN1, WEE1, FBXO11, MET, CBR3, TLCD3A, GBE1, C2CD5, NUP85, DEK, NSMAF, RESF1, UBE2C, KHDC4,
SRSF1, MYO5C, SENP6, PHLDA1, TSKU, JADE2, PIGB, MYOF, SPRY2, DPP4, SNRPE, CCNB1, MSLN, SUV39H1
